# BF-00-PE90_0.01uM

Organism: Homo sapiens
Source: Harmonizome dataset NIBR DRUG-seq U2OS MoA Box Gene Expression Profiles
Set type: drug perturbation
Association: gene-drug perturbation associations by differential expression of gene following drug perturbation
Measurement: gene expression by RNA-seq

Dose=0.01uM, Cambridge id 5572089, Potassium Channel Activators; ABCG2) Inhibitors;Breast Cancer-Resistant Protein (BCRP targeting ABCG2 (Novartis, 870301)

Increased expression (222):
RPL18 RPL41 LGALS1 S100A9 NDUFA11 COX8A TMEM258 RPL37A S100A6 TIMP1 PHPT1 VPS28 ROMO1 NDUFS7 RPL18A RPS15 SNRPB RPS14 RPS27 RPL28 GUK1 RPS5 TSPO GSTP1 COX5B
BLVRB MZT2B GAPDH TBCB ZNRD2 KRT17 RPLP2 SCAND1 ATOX1 UBA52 COX6B1 MZT2A HDGF RPL8 NDUFB10 C12orf57 LAGE3 NAA38 MRPL13 NDUFA3 HSPB1 FAU SSR4 PAFAH1B3 FAAP20
NDUFB7 ELOB UBB TUBB UBC BCL7C PCOLCE MCM4 NAA10 TIMM17B COX6A1 PPDPF S100A2 C19orf33 BOK POLR2L CCNI POLR2E GPX4 HSD17B10 NDUFS8 DNLZ RABAC1 HMGA1 PSMB6
PKMYT1 SSNA1 METRN SEC61A1 TMEM256 RPS19 CISD3 TMEM9 GADD45GIP1 PFN1 MRPL14 SNRPD2 RPS9 LAMTOR4 HCFC1R1 TMEM109 TRAP1 ATP5F1D RPL36 RPLP1 NDUFA13 RNF181 ASL MAPKAPK2 BAG6
MCRIP1 ERGIC3 YDJC FBXW5 TALDO1 PQBP1 MICOS13 CENPM ELF3 PSMC3 FTL RPS10-NUDT3 LMNA CCDC85B TUFM MT1E ZNHIT1 MVP NPDC1 RPL38 RHOG MFSD2B OAZ1 MAP7D1 EDF1
PNKD TXNRD2 FAHD2B TMEM205 SLC25A6 MRPL36 DCXR TAF10 GPC1 RPS2 AURKAIP1 CIB1 RPS3 DGCR6L PAXX PYCR1 NAPRT CDC20 BAX CIAO2B COPE NF2 MSRB1 PSMD12 LIMK2
RBP1 CKB MFAP2 HGS PRDX5 PTOV1 BOP1 TMEM160 C19orf81 EIF5AL1 PELP1 EXOSC4 PSMB3 SHISA5 DLGAP4 TECR ETFB GSDMD SLC3A2 TMEM214 EIF4EBP1 UQCR11 MLF2 SELENOW MYL9
CHID1 LSM7 RUVBL2 NAT14 COX4I1 SLC29A4 AURKB SLC52A2 LINC02762 YIF1B GPAA1 ISOC2 ARL2 EIF6 YIF1A LY6E CARHSP1 RACK1 CTDSP1 DTYMK POLR2I MRPL30 NCAPG BCAR1 OXLD1
SCO2 FAHD2A MRPS34 NDUFB11 UBXN6 UQCC2 PEMT CST3 TRPM2 TUBG1 BSG CRYAB TPM2 UQCRC1 SERF2 SAA2 ROGDI ECI1 POLD2 RPS18 SCYL1 NUBP2

Decreased expression (183):
NFKBIA, SRSF2, RXYLT1, MAGEA3, TMEM263, RPL5, TPM1, TPT1, ASCC1, SMYD2, MCM3, RAD21, FKBP1A, WAC, FSTL1, TUBB6, MAGEA4, MTHFD2, LRRC37B, EFR3A, TYMS, IPPK, GTF3C6, PCLAF, PGM1,
RPS4X, TMEM60, MRFAP1, NDN, MSMO1, PIGH, RBPJ, SF1, SPG21, TYW3, CTNNAL1, TARDBP, CCT6A, TAOK1, NPTN, RRM2, RHOA, ERH, YAP1, SCO1, CAP1, GTF3A, CCNL2, SEPTIN2, GTF2A2,
TFG, TAF9, NPM1, COTL1, EIF4G2, CTNNA1, HNRNPAB, ZC3H15, CMAS, ALDH9A1, GNAS, MRPS27, KTN1, EEF1A1, AFG3L2, OSTC, NIPSNAP2, MELK, CAPN2, YBX3, SHOC1, POLR1A, HYAL3, RPL23, HNRNPC,
PPP2R2A, SKA2, PITPNB, ISCU, RNF7, ST13, TRIP13, PHLDB2, CIAO2A, RAB22A, MACF1, CORO1C, YBX1, NBEAL1, SYNJ2BP, RCN1, SUN3, B2M, UBE2E3, DDX17, ITGAE, METTL5, THOC3, XPO1, TTF2,
DHRS2, CAV1, UBE2E1, CBX3, UBE2E2, NTAN1, PTMA, TMED10, NFIB, CSDE1, CYCS, RPS6, RYK, NSD1, ATP5PB, TCP1, RAB7A, SLTM, AURKA, ACADM, RAN, RNF11, LYN, MAGEF1, USP1,
PAPSS1, CNN3, REXO2, MRPL9, RAB5IF, ZNF354C, PALLD, BRD3OS, SUPT16H, UBAC1, ETAA1, TMPO, EZH2, HNRNPR, NSA2, DIPK1A, TRA2B, FEN1, BRD7, EIF2AK1, EIF3L, CENPS-CORT, GIGYF2, IFT57, WTAP,
HNRNPA1, EAPP, BTBD3, LSM1, LDHD, TRIP12, PRAME, ANKRD40, WARS2, GHITM, RPS8, FHL2, LPP, OAT, RPL4, DOCK7, DYNC1LI2, YWHAQ, RCCD1, SLC23A1, RPN2, PSMD7, TAF11, TM2D2, ANP32A,
KCMF1, USP39, ADNP, NFKB1, RTN4, COA4, KMT5B, DAZAP2

Link: https://pubchem.ncbi.nlm.nih.gov/compound/870301
